Set: CPC009 PC3 6H-BRD-K23149109-10.0
Species: Homo sapiens
Database: Enrichr library LINCS L1000 Chem Pert
Set type: genes differentially expressed after treatment with a drug or compound
Resource: https://clue.io/

Up-regulated or higher (39):
- ABCA4 (ATP binding cassette subfamily A member 4)
- ABCF2 (ATP binding cassette subfamily F member 2)
- ACVR1 (activin A receptor type 1)
- ADH5 (alcohol dehydrogenase 5 (class III), chi polypeptide)
- AHNAK (AHNAK nucleoprotein)
- AKT1 (AKT serine/threonine kinase 1)
- ANO10 (anoctamin 10)
- APC2 (APC regulator of Wnt signaling pathway 2)
- APOE (apolipoprotein E)
- ATF4 (activating transcription factor 4)
- BBS4 (Bardet-Biedl syndrome 4)
- BBX (BBX high mobility group box domain containing)
- BIRC2 (baculoviral IAP repeat containing 2)
- C19orf53 (chromosome 19 open reading frame 53)
- CBLL1 (Cbl proto-oncogene like 1)
- CCDC144A (coiled-coil domain containing 144A)
- CCNB2 (cyclin B2)
- CD3E (CD3 epsilon subunit of T-cell receptor complex)
- CDC40 (cell division cycle 40)
- CDHR1 (cadherin related family member 1)
- CDKN2D (cyclin dependent kinase inhibitor 2D)
- CEP76 (centrosomal protein 76)
- CLEC4M (C-type lectin domain family 4 member M)
- COLGALT2 (collagen beta(1-O)galactosyltransferase 2)
- CROCC (ciliary rootlet coiled-coil, rootletin)
- ERLIN1 (ER lipid raft associated 1)
- FAIM (Fas apoptotic inhibitory molecule)
- FOXG1 (forkhead box G1)
- GARRE1 (granule associated Rac and RHOG effector 1)
- GRN (granulin precursor)
- HDGFL3 (HDGF like 3)
- HLTF (helicase like transcription factor)
- HOXA11 (homeobox A11)
- HS3ST3A1 (heparan sulfate-glucosamine 3-sulfotransferase 3A1)
- JPT2 (Jupiter microtubule associated homolog 2)
- NOSIP (nitric oxide synthase interacting protein)
- PLS1 (plastin 1)
- PTK2B (protein tyrosine kinase 2 beta)
- UTP25 (UTP25 small subunit processome component)

Down-regulated or lower (3):
- DAXX (death domain associated protein)
- HNRNPH3 (heterogeneous nuclear ribonucleoprotein H3)
- PDE4DIP (phosphodiesterase 4D interacting protein)
